Relugolix_LS 180
Homo sapiens, Harmonizome dataset Tahoe Therapeutics Tahoe 100M Perturbation Atlas

Relugolix perturbation in LS 180 cell line (Tahoe Therapeutics)

Set type: drug perturbation
Association: gene-drug perturbation associations by differential expression of gene following drug perturbation
Measurement: gene expression by RNA-seq

Increased expression (100):
- FAT1 (FAT atypical cadherin 1)
- LMO7 (LIM domain 7)
- CEMIP (cell migration inducing hyaluronidase 1)
- SLC12A2 (solute carrier family 12 member 2)
- SPTBN1 (spectrin beta, non-erythrocytic 1)
- PRELID2 (PRELI domain containing 2)
- CADPS (calcium dependent secretion activator)
- PTPRK (protein tyrosine phosphatase receptor type K)
- KRT8 (keratin 8)
- SMYD3 (SET and MYND domain containing 3)
- PARD3B (par-3 family cell polarity regulator beta)
- ASPH (aspartate beta-hydroxylase)
- VEGFA (vascular endothelial growth factor A)
- ITGA2 (integrin subunit alpha 2)
- PTEN (phosphatase and tensin homolog)
- CEMIP2 (cell migration inducing hyaluronidase 2)
- NAB1 (NGFI-A binding protein 1)
- ABHD2 (abhydrolase domain containing 2, acylglycerol lipase)
- PPP3CA (protein phosphatase 3 catalytic subunit alpha)
- PSD3 (pleckstrin and Sec7 domain containing 3)
- DSPP (dentin sialophosphoprotein)
- LRBA (LPS responsive beige-like anchor protein)
- GAREM1 (GRB2 associated regulator of MAPK1 subtype 1)
- MYO1E (myosin IE)
- CLCN3 (Cl-/H+ antiporter 3)
- MUC13 (mucin 13, cell surface associated)
- KDM4C (lysine demethylase 4C)
- CCSER1 (coiled-coil serine rich protein 1)
- FOXP1 (forkhead box P1)
- ATXN1 (ataxin 1)
- SAMD5 (sterile alpha motif domain containing 5)
- PDE4D (phosphodiesterase 4D)
- PHLDA1 (pleckstrin homology like domain family A member 1)
- METTL15 (methyltransferase 15, mitochondrial 12S rRNA N4-cytidine)
- HIVEP2 (HIVEP zinc finger 2)
- TMTC2 (transmembrane O-mannosyltransferase targeting cadherins 2)
- MED13 (mediator complex subunit 13)
- GLS2 (glutaminase 2)
- ARHGAP26 (Rho GTPase activating protein 26)
- AKAP13 (A-kinase anchoring protein 13)
- NFAT5 (nuclear factor of activated T cells 5)
- CRIM1 (cysteine rich transmembrane BMP regulator 1)
- PELI1 (pellino E3 ubiquitin protein ligase 1)
- PDZD8 (PDZ domain containing 8)
- EXT1 (exostosin glycosyltransferase 1)
- AFF1 (ALF transcription elongation factor 1)
- NEBL (nebulette)
- MAGI3 (membrane associated guanylate kinase, WW and PDZ domain containing 3)
- RNF43 (ring finger protein 43)
- CDH17 (cadherin 17)
- TSC22D1 (TSC22 domain family member 1)
- NAALADL2 (N-acetylated alpha-linked acidic dipeptidase like 2)
- PTPRB (protein tyrosine phosphatase receptor type B)
- ANK3 (ankyrin 3)
- CYP3A5 (cytochrome P450 family 3 subfamily A member 5)
- LGR4 (leucine rich repeat containing G protein-coupled receptor 4)
- ARHGEF12 (Rho guanine nucleotide exchange factor 12)
- MGAT5 (alpha-1,6-mannosylglycoprotein 6-beta-N-acetylglucosaminyltransferase)
- FER (FER tyrosine kinase)
- SOX9 (SRY-box transcription factor 9)
- TBC1D5 (TBC1 domain family member 5)
- LPP (LIM domain containing preferred translocation partner in lipoma)
- VPS13B (vacuolar protein sorting 13 homolog B)
- DYNC1H1 (dynein cytoplasmic 1 heavy chain 1)
- ST3GAL1 (ST3 beta-galactoside alpha-2,3-sialyltransferase 1)
- SLC2A1 (solute carrier family 2 member 1)
- SVIL (supervillin)
- GRIN2B (glutamate ionotropic receptor NMDA type subunit 2B)
- MACF1 (microtubule actin crosslinking factor 1)
- CDCP1 (CUB domain containing protein 1)
- SHB (SH2 domain containing adaptor protein B)
- GPRC5A (G protein-coupled receptor class C group 5 member A)
- TGFBR2 (transforming growth factor beta receptor 2)
- EGFR (epidermal growth factor receptor)
- EIF4G1 (eukaryotic translation initiation factor 4 gamma 1)
- GBE1 (1,4-alpha-glucan branching enzyme 1)
- TCF7L2 (transcription factor 7 like 2)
- ARHGAP32 (Rho GTPase activating protein 32)
- STXBP5 (syntaxin binding protein 5)
- PATJ (PATJ crumbs cell polarity complex component)
- SON (SON DNA and RNA binding protein)
- ITPRID2 (ITPR interacting domain containing 2)
- SHROOM3 (shroom family member 3)
- FHIT (fragile histidine triad diadenosine triphosphatase)
- EEF1A1 (eukaryotic translation elongation factor 1 alpha 1)
- ARL15 (ARF like GTPase 15)
- ARHGAP12 (Rho GTPase activating protein 12)
- USP6NL (USP6 N-terminal like)
- ITGA6 (integrin subunit alpha 6)
- DDX60 (DExD/H-box helicase 60)
- CDK19 (cyclin dependent kinase 19)
- ANO6 (anoctamin 6)
- MUC5B (mucin 5B, oligomeric mucus/gel-forming)
- ARHGAP6 (Rho GTPase activating protein 6)
- EIF4G2 (eukaryotic translation initiation factor 4 gamma 2)
- TNFRSF21 (TNF receptor superfamily member 21)
- RNF217 (ring finger protein 217)
- HSPA8 (heat shock protein family A (Hsp70) member 8)
- ETV6 (ETS variant transcription factor 6)
- LURAP1L (leucine rich adaptor protein 1 like)

Decreased expression (100):
- PTMA (prothymosin alpha)
- TPT1 (tumor protein, translationally-controlled 1)
- HSPA5 (heat shock protein family A (Hsp70) member 5)
- TMSB10 (thymosin beta 10)
- RPS6 (ribosomal protein S6)
- RPL35A (ribosomal protein L35a)
- RPS8 (ribosomal protein S8)
- HSP90B1 (heat shock protein 90 beta family member 1)
- ATP1B1 (ATPase Na+/K+ transporting subunit beta 1)
- GAPDH (glyceraldehyde-3-phosphate dehydrogenase)
- RPL34 (ribosomal protein L34)
- RPLP1 (ribosomal protein lateral stalk subunit P1)
- RPS27A (ribosomal protein S27a)
- RPS24 (ribosomal protein S24)
- RPL9 (ribosomal protein L9)
- IER3 (immediate early response 3)
- RPL37A (ribosomal protein L37a)
- RPLP2 (ribosomal protein lateral stalk subunit P2)
- VCL (vinculin)
- RPS3 (ribosomal protein S3)
- RPL23 (ribosomal protein L23)
- RPS29 (ribosomal protein S29)
- FTL (ferritin light chain)
- RPS25 (ribosomal protein S25)
- RPL26 (ribosomal protein L26)
- RPS23 (ribosomal protein S23)
- RPL31 (ribosomal protein L31)
- HSP90AA1 (heat shock protein 90 alpha family class A member 1)
- RPS13 (ribosomal protein S13)
- EPCAM (epithelial cell adhesion molecule)
- RPL12 (ribosomal protein L12)
- ACTG1 (actin gamma 1)
- RPL11 (ribosomal protein L11)
- RPS12 (ribosomal protein S12)
- S100A6 (S100 calcium binding protein A6)
- RPL7A (ribosomal protein L7a)
- GOLGA4 (golgin A4)
- RPS19 (ribosomal protein S19)
- RPL36 (ribosomal protein L36)
- NAP1L1 (nucleosome assembly protein 1 like 1)
- NPSR1 (neuropeptide S receptor 1)
- HSPD1 (heat shock protein family D (Hsp60) member 1)
- NDRG1 (N-myc downstream regulated 1)
- AREG (amphiregulin)
- KPNB1 (karyopherin subunit beta 1)
- ANXA2 (annexin A2)
- EIF1 (eukaryotic translation initiation factor 1)
- RPLP0 (ribosomal protein lateral stalk subunit P0)
- RPS14 (ribosomal protein S14)
- RPL19 (ribosomal protein L19)
- TFF1 (trefoil factor 1)
- AGR2 (anterior gradient 2, protein disulphide isomerase family member)
- RPL36A (ribosomal protein L36a)
- S100A10 (S100 calcium binding protein A10)
- RPL37 (ribosomal protein L37)
- TFF3 (trefoil factor 3)
- MDM2 (MDM2 proto-oncogene)
- RPL13A (ribosomal protein L13a)
- RPL38 (ribosomal protein L38)
- RPS27 (ribosomal protein S27)
- TPM4 (tropomyosin 4)
- UQCRB (ubiquinol-cytochrome c reductase binding protein)
- RPS21 (ribosomal protein S21)
- PABPC1 (poly(A) binding protein cytoplasmic 1)
- RPL5 (ribosomal protein L5)
- RPL8 (ribosomal protein L8)
- RAB1A (RAB1A, member RAS oncogene family)
- S100P (S100 calcium binding protein P)
- PNISR (PNN interacting serine and arginine rich protein)
- EIF5B (eukaryotic translation initiation factor 5B)
- RPS17 (ribosomal protein S17)
- HNRNPH1 (heterogeneous nuclear ribonucleoprotein H1)
- YWHAB (tyrosine 3-monooxygenase/tryptophan 5-monooxygenase activation protein beta)
- RPL27A (ribosomal protein L27a)
- RPS11 (ribosomal protein S11)
- SETD5 (SET domain containing 5)
- GCC2 (GRIP and coiled-coil domain containing 2)
- MYL12A (myosin light chain 12A)
- ATP5F1B (ATP synthase F1 subunit beta)
- RPL15 (ribosomal protein L15)
- HSPA9 (heat shock protein family A (Hsp70) member 9)
- WAC (WW domain containing adaptor with coiled-coil)
- B2M (beta-2-microglobulin)
- ANKRD11 (ankyrin repeat domain 11)
- IARS1 (isoleucyl-tRNA synthetase 1)
- RPS16 (ribosomal protein S16)
- GFPT1 (glutamine--fructose-6-phosphate transaminase 1)
- PIGR (polymeric immunoglobulin receptor)
- RPL7 (ribosomal protein L7)
- H3-3B (H3.3 histone B)
- RPL28 (ribosomal protein L28)
- MYL12B (myosin light chain 12B)
- KDM3A (lysine demethylase 3A)
- GARS1 (glycyl-tRNA synthetase 1)
- RBPJ (recombination signal binding protein for immunoglobulin kappa J region)
- LOC102724023 (glutamine amidotransferase class 1 domain containing 3B)
- VDAC1 (voltage dependent anion channel 1)
- RBM39 (RNA binding motif protein 39)
- GNAS (GNAS complex locus)
- PSMA7 (proteasome 20S subunit alpha 7)
